diprophylline-1811
Homo sapiens, Harmonizome dataset CMAP Signatures of Differentially Expressed Genes for Small Molecules

Set type: small molecule perturbation
Association: gene-small molecule associations by differential expression of gene following small molecule perturbation
Measurement: gene expression by microarray

Increased expression (100):
XRCC4 PGF CYP2C9 CFHR2 LRRC40 RNASEH2B PRSS22 NUP214 CBL SLC1A1 VRTN ERN2 TMEM209 PTP4A3 LOC647070 ZNF76 B4GALNT1 SCAF4 GUCY1B1 IKZF5 RABGAP1L HOOK1 MFN1 ZNF589 ROBO3
PALM GOSR1 KIDINS220 MRTFA PDE12 RAB33A SYT17 VDR SIRPB1 KCNJ8 KLK10 MTNAP1 JMJD6 SCARB2 GDAP2 PDXK EML2 AKAP7 CORO2A SFPQ WNT10B HNF1B CNGB3 DARS2 RABGAP1
PPP3R1 CHRNA1 BTN2A1 OAZ3 TBCD KIAA1549L MTRF1L NUDCD3 ASPSCR1 PLAGL1 UTRN ADAM8 CYP1A1 RPH3A CXCL12 ENOX2 HK2 KRT7 ITGBL1 RGS14 QSER1 PDE8B CHST8 SPTAN1 UNC45A
NAAA PRR15L EEA1 ALPK1 CASKIN2 EIF1 VNN2 SPG21 SFTPB ZFYVE9 RAB28 TTC28 PITX1 PARPBP SOX12 WWOX STIMATE NF1 SIDT2 RGS10 PTPN21 CSF1R IGL NAB1 BCOR

Decreased expression (100):
- ACTR8 (actin related protein 8)
- ADAM15 (ADAM metallopeptidase domain 15)
- AEN (apoptosis enhancing nuclease)
- AMPD2 (adenosine monophosphate deaminase 2)
- ANAPC2 (anaphase promoting complex subunit 2)
- AP1AR (adaptor related protein complex 1 associated regulatory protein)
- APH1B (aph-1B gamma-secretase subunit)
- BAMBI (BMP and activin membrane bound inhibitor)
- BTBD2 (BTB domain containing 2)
- CCNE1 (cyclin E1)
- CDC42EP1 (CDC42 effector protein 1)
- CMKLR2 (chemerin chemokine-like receptor 2)
- CRELD1 (CRELD disulfide isomerase 1)
- DEF6 (DEF6 guanine nucleotide exchange factor)
- DENND4B (DENN domain containing 4B)
- DGKZ (diacylglycerol kinase zeta)
- DIXDC1 (DIX domain containing 1)
- DNAL4 (dynein axonemal light chain 4)
- EDN1 (endothelin 1)
- EFNA3 (ephrin A3)
- ENDOG (endonuclease G)
- ETV4 (ETS variant transcription factor 4)
- FADD (Fas associated via death domain)
- FAM53B (family with sequence similarity 53 member B)
- FBXW12 (F-box and WD repeat domain containing 12)
- FBXW4 (F-box and WD repeat domain containing 4)
- FIRRM (FIGNL1 interacting regulator of recombination and mitosis)
- FLJ22184
- FUZ (fuzzy planar cell polarity protein)
- GABPA (GA binding protein transcription factor subunit alpha)
- GALE (UDP-galactose-4-epimerase)
- GALK1 (galactokinase 1)
- GDPD3 (glycerophosphodiester phosphodiesterase domain containing 3)
- HMGB3P1 (high mobility group box 3 pseudogene 1)
- IL7R (interleukin 7 receptor)
- INPP5E (inositol polyphosphate-5-phosphatase E)
- ITGA2 (integrin subunit alpha 2)
- KDM7A (lysine demethylase 7A)
- L2HGDH (L-2-hydroxyglutarate dehydrogenase)
- LDAF1 (lipid droplet assembly factor 1)
- LIMS2 (LIM zinc finger domain containing 2)
- LPAR6 (lysophosphatidic acid receptor 6)
- LRRC61 (leucine rich repeat containing 61)
- LYPD1 (LY6/PLAUR domain containing 1)
- MAPK12 (mitogen-activated protein kinase 12)
- ME3 (malic enzyme 3)
- MED9 (mediator complex subunit 9)
- MEIS1 (Meis homeobox 1)
- MON1B (MON1 vesicular trafficking associated B)
- MUM1
- MX1 (MX dynamin like GTPase 1)
- MYBBP1A (MYB binding protein 1a)
- MYLK (myosin light chain kinase)
- NCS1 (neuronal calcium sensor 1)
- NDRG4 (NDRG family member 4)
- NKRF (NFKB repressing factor)
- OLFML3 (olfactomedin like 3)
- PACSIN3 (protein kinase C and casein kinase substrate in neurons 3)
- PAQR4 (progestin and adipoQ receptor family member 4)
- PEX13 (peroxisomal biogenesis factor 13)
- PLEKHO2 (pleckstrin homology domain containing O2)
- POLR2F (RNA polymerase II, I and III subunit F)
- POTEKP (POTE ankyrin domain family member K, pseudogene)
- PPAN (peter pan homolog)
- PRSS8 (serine protease 8)
- RAP1GAP2 (RAP1 GTPase activating protein 2)
- RUSC2 (RUN and SH3 domain containing 2)
- SHARPIN (SHANK associated RH domain interactor)
- SLC12A6 (solute carrier family 12 member 6)
- SMG9 (SMG9 nonsense mediated mRNA decay factor)
- SPEG (striated muscle enriched protein kinase)
- SPSB1 (splA/ryanodine receptor domain and SOCS box containing 1)
- SREBF1 (sterol regulatory element binding transcription factor 1)
- SULT2B1 (sulfotransferase family 2B member 1)
- TBL3 (transducin beta like 3)
- TEDC2 (tubulin epsilon and delta complex 2)
- THAP4 (THAP domain containing 4)
- THBS3 (thrombospondin 3)
- TINF2 (TERF1 interacting nuclear factor 2)
- TLN1 (talin 1)
- TMEM160 (transmembrane protein 160)
- TMEM40 (transmembrane protein 40)
- TMOD3 (tropomodulin 3)
- TMSB15A (thymosin beta 15A)
- TSKU (tsukushi, small leucine rich proteoglycan)
- TTPAL (alpha tocopherol transfer protein like)
- UBXN6 (UBX domain protein 6)
- UGCG (UDP-glucose ceramide glucosyltransferase)
- UNC119 (unc-119 lipid binding chaperone)
- UNKL (unk like zinc finger)
- USB1 (U6 snRNA biogenesis phosphodiesterase 1)
- WDR19 (WD repeat domain 19)
- XK (X-linked Kx blood group antigen, Kell and VPS13A binding protein)
- ZBTB22 (zinc finger and BTB domain containing 22)
- ZBTB48 (zinc finger and BTB domain containing 48)
- ZNF136 (zinc finger protein 136)
- ZNF324 (zinc finger protein 324)
- ZNF669 (zinc finger protein 669)
- ZNF839 (zinc finger protein 839)
- ZW10 (zw10 kinetochore protein)
